CPC003 VCAP 24H-geldanamycin-10.0
Homo sapiens, Enrichr library LINCS L1000 Chem Pert

Set type: genes differentially expressed after treatment with a drug or compound
Resource: https://clue.io/

Up-regulated or higher (115):
- ADAM17 (ADAM metallopeptidase domain 17)
- ADAP1 (ArfGAP with dual PH domains 1)
- ALDH1L1 (aldehyde dehydrogenase 1 family member L1)
- ALOX5AP (arachidonate 5-lipoxygenase activating protein)
- ALPK1 (alpha kinase 1)
- APMAP (adipocyte plasma membrane associated protein)
- AQP1 (aquaporin 1 (Colton blood group))
- ARHGEF18 (Rho/Rac guanine nucleotide exchange factor 18)
- ARID4B (AT-rich interaction domain 4B)
- ASB4 (ankyrin repeat and SOCS box containing 4)
- ATP2B1 (ATPase plasma membrane Ca2+ transporting 1)
- BTD (biotinidase)
- BTN3A2 (butyrophilin subfamily 3 member A2)
- BTN3A3 (butyrophilin subfamily 3 member A3)
- C6orf15 (chromosome 6 open reading frame 15)
- CA3 (carbonic anhydrase 3)
- CAPN3 (calpain 3)
- CCHCR1 (coiled-coil alpha-helical rod protein 1)
- CCT6A (chaperonin containing TCP1 subunit 6A)
- CDC14B (cell division cycle 14B)
- CEP68 (centrosomal protein 68)
- CHD4 (chromodomain helicase DNA binding protein 4)
- CHD5 (chromodomain helicase DNA binding protein 5)
- CLEC4A (C-type lectin domain family 4 member A)
- CLN5 (CLN5 lysosomal BMP synthase)
- CLOCK (clock circadian regulator)
- CLU (clusterin)
- CNPPD1 (cyclin Pas1/PHO80 domain containing 1)
- COL4A3 (collagen type IV alpha 3 chain)
- COPS8 (COP9 signalosome subunit 8)
- COQ8A (coenzyme Q8A)
- CPD (carboxypeptidase D)
- CTSE (cathepsin E)
- CYP1A2 (cytochrome P450 family 1 subfamily A member 2)
- CYP2C9 (cytochrome P450 family 2 subfamily C member 9)
- DCLK1 (doublecortin like kinase 1)
- DICER1 (dicer 1, ribonuclease III)
- DNAI2 (dynein axonemal intermediate chain 2)
- DPT (dermatopontin)
- EIF3B (eukaryotic translation initiation factor 3 subunit B)
- ELL2 (elongation factor for RNA polymerase II 2)
- ENPP1 (ectonucleotide pyrophosphatase/phosphodiesterase 1)
- ENSA (endosulfine alpha)
- ESR1 (estrogen receptor 1)
- FAM184A (family with sequence similarity 184 member A)
- FBXO24 (F-box protein 24)
- GFUS (GDP-L-fucose synthase)
- GTPBP8 (GTP binding protein 8)
- HAVCR1 (hepatitis A virus cellular receptor 1)
- HNRNPH2 (heterogeneous nuclear ribonucleoprotein H2)
- HSPH1 (heat shock protein family H (Hsp110) member 1)
- HTR5A (5-hydroxytryptamine receptor 5A)
- IDH3A (isocitrate dehydrogenase (NAD(+)) 3 catalytic subunit alpha)
- IGHM (immunoglobulin heavy constant mu)
- IL6ST (interleukin 6 cytokine family signal transducer)
- INF2 (inverted formin 2)
- ING1 (inhibitor of growth family member 1)
- ITSN2 (intersectin 2)
- KBTBD2 (kelch repeat and BTB domain containing 2)
- KCNMA1 (potassium calcium-activated channel subfamily M alpha 1)
- LAMP2 (lysosome associated membrane protein 2)
- LBR (lamin B receptor)
- LMBR1L (limb development membrane protein 1 like)
- LMO4 (LIM domain only 4)
- LSM14A (LSM14A mRNA processing body assembly factor)
- MAMLD1 (mastermind like domain containing 1)
- MAP7D1 (MAP7 domain containing 1)
- MAPKBP1 (mitogen-activated protein kinase binding protein 1)
- MELK (maternal embryonic leucine zipper kinase)
- MIA2 (MIA SH3 domain ER export factor 2)
- MPZL1 (myelin protein zero like 1)
- MSX1 (msh homeobox 1)
- MVB12B (multivesicular body subunit 12B)
- MYO1F (myosin IF)
- NPAS1 (neuronal PAS domain protein 1)
- NPEPL1 (aminopeptidase like 1)
- NPRL3 (NPR3 like, GATOR1 complex subunit)
- NRXN2 (neurexin 2)
- NRXN3 (neurexin 3)
- NUDT9 (nudix hydrolase 9)
- NUP214 (nucleoporin 214)
- OR7E47P (olfactory receptor family 7 subfamily E member 47 pseudogene)
- P2RY14 (purinergic receptor P2Y14)
- P2RY2 (purinergic receptor P2Y2)
- PDE4DIP (phosphodiesterase 4D interacting protein)
- PKLR (pyruvate kinase L/R)
- PKP3 (plakophilin 3)
- PLCE1 (phospholipase C epsilon 1)
- PRKX (protein kinase cAMP-dependent X-linked catalytic subunit)
- PRL (prolactin)
- PSMD10 (proteasome 26S subunit, non-ATPase 10)
- PSORS1C2 (psoriasis susceptibility 1 candidate 2)
- PTCD1 (pentatricopeptide repeat domain 1)
- PTMA (prothymosin alpha)
- RBCK1 (RANBP2-type and C3HC4-type zinc finger containing 1)
- REEP4 (receptor accessory protein 4)
- RNF167 (ring finger protein 167)
- RPA1 (replication protein A1)
- SLC25A4 (solute carrier family 25 member 4)
- SOS2 (SOS Ras/Rho guanine nucleotide exchange factor 2)
- SOX11 (SRY-box transcription factor 11)
- TAFAZZIN (tafazzin, phospholipid-lysophospholipid transacylase)
- TANC2 (tetratricopeptide repeat, ankyrin repeat and coiled-coil containing 2)
- TAX1BP1 (Tax1 binding protein 1)
- TBC1D9B (TBC1 domain family member 9B)
- TCF12 (transcription factor 12)
- TCP10L3 (t-complex 10 like 3 (pseudogene))
- TFDP1 (transcription factor Dp-1)
- TFEB (transcription factor EB)
- TJAP1 (tight junction associated protein 1)
- TNFAIP8 (TNF alpha induced protein 8)
- VAMP1 (vesicle associated membrane protein 1)
- WSB2 (WD repeat and SOCS box containing 2)
- ZNF329 (zinc finger protein 329)
- ZNF586 (zinc finger protein 586)

Down-regulated or lower (127):
GUCY1A2, ABLIM1, SMC4, RFX5, ATG2B, ZMIZ1, PSMG1, ETV6, DCAF16, DNAJC4, ART3, APOA1, GABBR1, RRP8, ATXN7L1, ASTN1, EXTL1, ARPP19, PHKB, KIFBP, HPX, ACTB, NUBP2, CFLAR, FBXO38,
COBLL1, SKIC2, CELSR3, RFC2, CYB561D2, PVR, TEDC2, CDC42EP2, FOLH1, PRKACA, COASY, NOLC1, ACOT9, CLIC4, C7, ARID5B, ADGRE3, DCAKD, ETV5, BCAT1, ATRN, EHD1, MACF1, CALU, ADSL,
IL1B, DKC1, CHMP6, MRPL19, GINS1, EHMT1, CHD7, ZNF83, C3, NRAS, B4GALT7, QTMAN, PAK4, ALDH6A1, ZNF862, APC2, KIF14, CRYBB1, ITFG2, CASP3, CYP2A6, NR2E3, GTF2E2, ATP2C1, FPGT,
AKR1C1, CEP85, YJU2, SMNDC1, ZNF91, JPT2, UBE2J1, DLEC1, NIPSNAP1, PIK3C2B, THAP11, ANXA11, ADAP2, ATP6V1D, CALR, ASNS, PDIA6, EMC7, BTN2A2, CPNE6, BCLAF1, DOT1L, AQP1, FTCD, GABRG2,
H2AC6, ME2, ADAMTS9, ILK, TGFBR2, GAPVD1, BBX, ARL1, EED, ABCC6, FLAD1, GPX1, CDK2, IGFBP2, IGFBP1, CLCA2, HEMK1, IKBKE, SPEN, CNOT4, TNIP1, TRAM2, KXD1, TPD52L2, ATP5MJ,
SGCB, CIAO3
